Organism: Homo sapiens
Source: Harmonizome dataset Tahoe Therapeutics Tahoe 100M Perturbation Atlas
Set type: drug perturbation
Association: gene-drug perturbation associations by differential expression of gene following drug perturbation
Measurement: gene expression by RNA-seq

Increased expression (100):
- APOB (apolipoprotein B)
- LRMDA (leucine rich melanocyte differentiation associated)
- FNDC3B (fibronectin type III domain containing 3B)
- RERE (arginine-glutamic acid dipeptide repeats)
- ERRFI1 (ERBB receptor feedback inhibitor 1)
- DSPP (dentin sialophosphoprotein)
- SAMD4A (sterile alpha motif domain containing 4A)
- EHBP1 (EH domain binding protein 1)
- DST (dystonin)
- NKD1 (NKD inhibitor of Wnt signaling pathway 1)
- FN1 (fibronectin 1)
- SPTBN1 (spectrin beta, non-erythrocytic 1)
- TRIO (trio Rho guanine nucleotide exchange factor)
- SESTD1 (SEC14 and spectrin domain containing 1)
- ITGA2 (integrin subunit alpha 2)
- MYH9 (myosin heavy chain 9)
- SOD2 (superoxide dismutase 2)
- ARHGAP9 (Rho GTPase activating protein 9)
- MDM2 (MDM2 proto-oncogene)
- VCL (vinculin)
- AFDN (afadin, adherens junction formation factor)
- CNKSR3 (CNKSR family member 3)
- MAP4K4 (mitogen-activated protein kinase kinase kinase kinase 4)
- GPC6 (glypican 6)
- PTPRM (protein tyrosine phosphatase receptor type M)
- NPAS2 (neuronal PAS domain protein 2)
- ATXN1 (ataxin 1)
- SMAD3 (SMAD family member 3)
- NRIP1 (nuclear receptor interacting protein 1)
- ASPH (aspartate beta-hydroxylase)
- ROBO1 (roundabout guidance receptor 1)
- AKAP12 (A-kinase anchoring protein 12)
- GPAM (glycerol-3-phosphate acyltransferase, mitochondrial)
- ELL2 (elongation factor for RNA polymerase II 2)
- EEF1A1 (eukaryotic translation elongation factor 1 alpha 1)
- LPP (LIM domain containing preferred translocation partner in lipoma)
- KIAA1217 (KIAA1217)
- MAML2 (mastermind like transcriptional coactivator 2)
- FRMD5 (FERM domain containing 5)
- RALGAPA2 (Ral GTPase activating protein catalytic subunit alpha 2)
- FMNL2 (formin like 2)
- SPATS2L (spermatogenesis associated serine rich 2 like)
- RBM39 (RNA binding motif protein 39)
- IGF1R (insulin like growth factor 1 receptor)
- BCL2L1 (BCL2 like 1)
- PEG3 (paternally expressed 3)
- RUNX1 (RUNX family transcription factor 1)
- VPS54 (VPS54 subunit of GARP complex)
- FAT1 (FAT atypical cadherin 1)
- GMDS (GDP-mannose 4,6-dehydratase)
- SLC6A14 (solute carrier family 6 member 14)
- DSCAM (DS cell adhesion molecule)
- SNTB1 (syntrophin beta 1)
- SPSB1 (splA/ryanodine receptor domain and SOCS box containing 1)
- JMJD1C (jumonji domain containing 1C)
- ITPR2 (inositol 1,4,5-trisphosphate receptor type 2)
- PTPRK (protein tyrosine phosphatase receptor type K)
- KIF5B (kinesin family member 5B)
- CEMIP2 (cell migration inducing hyaluronidase 2)
- EXT1 (exostosin glycosyltransferase 1)
- PHF3 (PHD finger protein 3)
- DNAH17 (dynein axonemal heavy chain 17)
- RAPGEF5 (Rap guanine nucleotide exchange factor 5)
- PARD3 (par-3 family cell polarity regulator)
- TANC1 (tetratricopeptide repeat, ankyrin repeat and coiled-coil containing 1)
- SOX5 (SRY-box transcription factor 5)
- HNRNPA2B1 (heterogeneous nuclear ribonucleoprotein A2/B1)
- RPL4 (ribosomal protein L4)
- PDLIM5 (PDZ and LIM domain 5)
- OSBPL10 (oxysterol binding protein like 10)
- KRT23 (keratin 23)
- UBR4 (ubiquitin protein ligase E3 component n-recognin 4)
- ANKRD11 (ankyrin repeat domain 11)
- SVIL (supervillin)
- AHR (aryl hydrocarbon receptor)
- PRRC2B (proline rich coiled-coil 2B)
- NPM1 (nucleophosmin 1)
- DCBLD2 (discoidin, CUB and LCCL domain containing 2)
- ABCA1 (ATP binding cassette subfamily A member 1)
- ABTB3 (ankyrin repeat and BTB domain containing 3)
- ANO6 (anoctamin 6)
- ASAP2 (ArfGAP with SH3 domain, ankyrin repeat and PH domain 2)
- UGDH (UDP-glucose 6-dehydrogenase)
- PAWR (pro-apoptotic WT1 regulator)
- PTPRN2 (protein tyrosine phosphatase receptor type N2)
- ITGB1 (integrin subunit beta 1)
- MTUS1 (microtubule associated scaffold protein 1)
- PTCHD4 (patched domain containing 4)
- MAGI2 (membrane associated guanylate kinase, WW and PDZ domain containing 2)
- DOCK5 (dedicator of cytokinesis 5)
- FAM107B (family with sequence similarity 107 member B)
- MALT1 (MALT1 paracaspase)
- UTRN (utrophin)
- ZMIZ1 (zinc finger MIZ-type containing 1)
- DHRS3 (dehydrogenase/reductase 3)
- CP (ceruloplasmin)
- JAK1 (Janus kinase 1)
- PTK2 (protein tyrosine kinase 2)
- TM4SF1 (transmembrane 4 L six family member 1)
- ATP11A (ATPase phospholipid transporting 11A)

Decreased expression (100):
SERPINA1, IGF2, SERPINE1, MT2A, GAPDH, TIMP1, FTL, C3, AHSG, RPS6, FBF1, PABPC1, RPS12, RPLP0, NDRG1, APOA2, CPE, HMGA1, CCL20, LOC112694756, PLIN2, P4HA1, DDIT4, MARCKS, RPLP1,
PCBP2, RPL23, ID2, PLOD2, RPL34, RPS19, NUCKS1, APOA1, RPS14, APOE, PNRC1, S100A9, P4HB, RPS5, MT1X, GOLGA4, RPL37A, EEF2, RPS8, PFN1, GNAS, RPLP2, RPL8, PDIA3, RPL9,
RPL35A, FAM162A, RPL32, ENO1, RPS29, LDHA, VEGFA, CAMK2N1, WDR45B, RPS3, RPL12, HSP90AA1, TMSB10, RACK1, TPT1, APOH, RPS23, PKM, RPS13, RBM25, RPL36, CST3, RPL26, PERP, LYZ,
ACTR2, DHRS2, TSC22D2, RPL5, NUP58, ERO1A, RPS21, EIF5B, ZFP36L1, AMBP, SEC62, CYB5R3, EIF2S2, PSMA7, IL32, PDE8A, RPL18, RPS25, RPL11, RPL35, RPL31, RPS11, RPL39, RPL28, RPL27

Gene list: Sulfatinib_HepG2/C3A
Sulfatinib perturbation in HepG2/C3A cell line (Tahoe Therapeutics)
